Organism: Homo sapiens
Source: Harmonizome dataset CMAP Signatures of Differentially Expressed Genes for Small Molecules
Set type: small molecule perturbation
Association: gene-small molecule associations by differential expression of gene following small molecule perturbation
Measurement: gene expression by microarray

Increased expression (97):
MMP25, CACNA1D, CD3D, CA5B, CRYGD, LAIR2, LOC1720, FOXN3, HFE, GK, ELL, CASP4, CLCN7, ZC2HC1C, FLT3LG, BCL6, ARHGEF38, HTR1D, GPNMB, COL9A2, CASQ2, SIGLEC8, GK3, ZER1, NOCT,
PIPOX, ACSBG1, KCNQ2, GNAQ, RAD51B, PDHA2, AKAP5, CRP, WHRN, GPR85, CXCR6, VWA5A, CHST5, MAGI1, CD177, PRKCQ, OR1F1, SPACA9, SARM1, ADAMTS6, PLCL2, ALK, PKD1L1-AS1, CDH15, TAGLN3,
ZXDB, ZNF613, IL36A, MAPK14, C1S, EDIL3, CADM4, TASL, ZNF516, TFEB, MFAP3, KLF4, SIX3, LAMA4, STK17A, TRD, PID1, LILRB3, THBS4, AFF1, RSU1, GRIK5, PDGFA, ABCG1, RPS4Y1,
DOCK6, ZBTB18, RCN3, CASP10, MUC5B, SYNGR3, PAPPA2, CDKN1C, ARSD, HLA-DMB, RPL35A, ASMT, SCN10A, ACSS3, CDH6, DDIT3, NPY6RP, CARD14, GABRA2, SCARF1, CD209, FLT4

Decreased expression (99):
ABI3BP AGMAT ALDH2 ALDH3A1 ALG12 ARHGEF17 ARID3A ASPSCR1 BAHCC1 BET1L CA5BP1 CAND2 CEMIP2 CEP295 CFAP45 CISH CLCA1 CLUHP3 CRYBA2 CYP27A1 CYP7B1 DNAH7 DNAJA4 EGR2 ELP6
EXOC6B FAM204A FARP2 FAT4 FBXL7 FER FRS3 GNAZ GPR19 GPR27 GPX2 H1-3 H3C3 HSPA1L IFNA14 IFNA17 IPO8 IPPK KIAA1549L KRT75 LAMC3 LOC100287590 LRP2 LRRC61 LSM14B
LYRM9 LZTS3 ME3 METTL25B MMRN2 MRM1 NKX3-2 NOL12 NOTCH1 NTSR1 ODF2 OR7E156P PDE8B PHF14 PLEKHB1 PODXL2 PRAMEF11 PRPH PTDSS2 RAD54L2 RETN RGS19 RIN1 RNF2 SAMD9
SCHIP1 SGK2 SH3TC2 SLC4A8 SP1 ST6GALNAC2 STRN SULT2B1 TAB1 THRB TINAGL1 TMEM209 TMEM53 TPCN1 TRABD UGT8 VEZT ZNF205 ZNF358 ZNF428 ZNF667 ZNF671 ZNF74 ZNF76

Gene set: lidoflazine-5804
